# BRD-K11636255

Organism: Homo sapiens
Source: Harmonizome dataset LINCS L1000 CMAP Chemical Perturbation Consensus Signatures
Set type: small molecule perturbation
Association: gene-small molecule associations by differential expression of gene following small molecule perturbation
Measurement: gene expression by L1000 assay

Increased expression (242):
GPR176, ADGRE3, CNPY3, FGF22, USP32, FBXW11, CD300A, LRRC8D, CHRM3, RABIF, INTS7, ASCC3, RSPH6A, FBXO24, URB2, CRISP2, PRM1, SRY, GTF3C4, NR1H2, PACC1, CCDC47, CSDC2, CX3CR1, SLITRK5,
ENTREP2, DPP4, OTUD4, HCN2, FST, NECTIN3, GJD2, ODF1, VENTX, FRS3, ABCE1, ANGPT1, FOXE3, ART4, CCR3, TSPAN12, ZNF544, BRDT, SLC12A6, CLDN1, LARS1, P2RY2, ST7L, GADD45A, AGL,
MRPL2, BPY2, ATG3, SLAMF7, PRMT2IP, EXOSC5, SMCP, TLR7, SAMHD1, ONECUT2, FBXW2, NEUROD6, CALCR, ONECUT1, SCN7A, PAWR, AEN, MCF2, ALDH3A2, EFR3A, DPPA4, L1TD1, NUDT15, CLPB, TRIM37,
SYN3, ALDH7A1, CTNNA3, PRKACA, CSTF3, SLITRK3, TCP11, IZUMO4, SOCS7, TRMT61A, GFI1B, TMSB4Y, TRPM1, REXO5, APOBEC2, COX10, INSL3, RAPGEF4, APOBEC3A, USP32P2, ZNF550, WDR3, MROH7, SYCP1, RRS1,
UBQLN3, UTF1, RASSF8, LLGL1, FCGR3B, XAF1, HBD, ZZZ3, PDHA2, BMAL2, SCARF1, ADISSP, CBX2, SESN1, RTN2, FKRP, FAT2, CATSPERZ, MINDY2, LRIT1, GLRA2, LENEP, SOX14, GNRH2, LNPEP,
WNT7A, MEST, PSORS1C1, GPC5, TRAPPC8, ALG8, PRAMEF11, ALDH1B1, INTS13, CTNND1, BAX, NEFH, USP7, OR2J2, LPAL2, CATSPERG, DUSP7, NR5A1, EXOSC1, SLC17A6, SLC22A8, ALAD, LMNB1, KEL, KPNA2,
KCNMB2, AICDA, STK4, EBI3, TNFRSF17, SYNJ2, ADAM20, MBNL3, LIN28A, PRAMEF10, HSD3B2, AKT3, OR6A2, COL8A1, CYP19A1, CST2, PDGFA, KCNQ1, CDC42EP3, AP5S1, PI3, ZBTB7C, SLC13A4, TES, KHDRBS2,
SP4, PARM1, FXN, TMEM209, GCDH, BCAT2, FAM120A, ZFR, CDH8, AUNIP, CSNK1G1, GSTA3, PRPF4, EHD4, DOCK5, DEGS1, COA7, RBMY2FP, LILRA2, DPYD, KLF1, TSPY1, ENTPD5, RNF220, FBXO28,
SFPQ, GRWD1, TNFAIP2, ACRV1, ISG20L2, POU5F1P3, ZNF202, UBE2J1, UBA2, ZNF442, BICRAL, PIWIL2, SH3TC2, TAF5L, AKAP6, GRK4, LIMK2, PPCDC, PPP1R14B, STS, RAD51, HOXC13, NR1D2, MAPK1IP1L, TCP11L1,
STT3A, TESPA1, ATP8A2, DHX15, SLC19A4P, MCAT, DDX4, CDC14A, CTNNAL1, ELP6, FGL2, CDC42EP1, AIF1, KCMF1, LILRA1, BYSL, LDHAL6B

Decreased expression (189):
MSX1 PHYH PRR13 CIB1 FMOD CA8 ATP6V1F FGFR1 RETREG1 GALNT12 PYHIN1 SVEP1 CRIP1 CD209 EZH2 SLC22A5 SERTAD3 RAB40B MAGEL2 PSD3 NDUFB2 RAMP3 FGF9 CTSK PRAME
PCOLCE SMO IFT52 EPCAM TRPC4AP SPP1 PDCD6 F13A1 SLC35A1 ECHDC3 THBS3 GSDMB AMFR HGSNAT KIF5C HS3ST1 IQCK TFF3 CD63 GTF3C3 FOLR2 RNASE1 NR1H3 UBE2L6 MCOLN3
GJA4 ANXA11 PFDN5 PHF8 ZNF767P GGA2 CDK5 OSBPL1A ADCK2 SETBP1 UAP1 RNFT2 ST14 PLCD1 STK26 CLUHP3 PDE1B SLC26A10P RAMP1 MAGED2 AQP1 ZSWIM8 RAP1GAP GSTK1 CACNA1G
DLX5 CXCL14 ISLR PLP2 ZNF280A ARHGEF4 CAMK1D FBLN2 ARMCX6 CERS4 HIBCH LRP1 GALNT11 CLEC11A KDM7A STK32B GAGE1 LRP4 EDN3 NLRP1 WIF1 PARL IL1R1 SLC38A7 PCBD1
SHANK2 TMT1A ACO1 FKBP4 DCP1A CLMN ROR2 NEIL1 ZNF552 SFRP4 GLT8D2 STX18 PRDM13 ALOX15 ITK SEMA4F TCN2 RALY PIGT LCMT1 DIP2C ZNF107 FN3KRP POU4F1 POLR2H
SSPN DPT USP47 CHCHD2 GPR162 H2AC25 MFAP4 TERF2 PDIA4 MDK ISG20 SS18L2 ZNF821 ASCC1 PSMB3 BLVRA CHRDL1 OLFML1 TAX1BP1 PIK3IP1 SCAF4 HOMER1 GRIA2 STIM1 MYOC
BEX1 LRBA PLCG1 FAT1 COL14A1 PLCH1 WBP1L GPNMB VPS9D1 BATF POR AFTPH DCLRE1C ADAMTS3 CCL13 ACVR1 BACH2 ALOX5 TXNRD3 MAPK8IP3 GNAZ MAGI2 ST8SIA1 GAS7 ZNF516
EBLN2 SLC19A2 CD72 MZT2A HIP1R CYFIP2 GAD1 SASH1 SLC2A11 PDZRN3 GOLM1 NIT1 PLXNA3 TSPO
